Organism: Homo sapiens
Source: Harmonizome dataset LINCS L1000 CMAP CRISPR Knockout Consensus Signatures
Set type: gene perturbation
Association: gene-gene associations by differential expression of gene A following perturbation of gene B
Measurement: gene expression by L1000 assay

Increased expression (250):
SFRP1, RGS5, GRIA2, TFPI2, CXCL14, NTRK2, KCNJ16, DIPK1A, ABCB1, MATN2, SRPX, IGFBP4, GOLGA8A, CLU, KANK1, MBOAT7, IGFBP6, LSM5, SLC4A4, UGDH, PDGFD, ZMIZ1, C3, SYNM, GUSB,
LDOC1, TIMP4, FHL1, FABP4, AQP1, ADIRF, LRIG1, TGFBR3, TMT1A, LMO3, TIMP1, GPX3, CX3CR1, CD320, GLDC, TGFB1, PDZK1, NNMT, GNG11, IRAK1, ICMT, TM4SF1, ADAMTS1, SCRG1, LY6E,
LAMA5, OXTR, TSPYL5, KRT14, GOLGA8H, PLAAT3, SACS, DKFZP586I1420, SCUBE2, FASN, BTF3P11, ACSL1, ZBTB16, CDH6, MAOA, AZGP1, RTN1, MGLL, SERPINE2, AKR1C3, FBN2, THBS4, SALL1, NPRL2, ATP1A2,
YTHDF1, EPN2, ANPEP, NOVA1, KIF14, SHMT1, COL4A5, ADCY1, CRTC3, MYBL1, ALCAM, CXCL12, SCGB2A2, SORBS1, CENPE, SLC22A17, MAGED1, CSRP1, SPARCL1, AUTS2, SORL1, MGP, ABAT, WFS1, CFD,
ZNF512B, BCHE, ADCY9, SOX11, NPY1R, TNFRSF1A, MACF1, TRPC1, OBSL1, REEP1, TRIO, ATP6V0E2, COL9A3, RET, A2M, CDC20, AKR1C1, LAMB1, ANKRD10, AGT, LRP8, RRBP1, GALNT10, ARMCX6, GPAA1,
TCF7L1, COL9A2, CRYAB, NOTCH2NLA, KCNAB1, C1QB, ID4, AKR7A2, NFIB, PXDN, NACC2, COL14A1, HMGN3, XYLT1, FARP1, COL4A6, TSPAN4, PKP4, RGS4, AXL, RUFY3, SRM, PLK1, EHD2, EFR3A,
ELK3, ENPEP, BCAT2, DMTF1, ITM2A, RORA, MYH11, SCRIB, SMAD3, DIRAS3, PBX1, AKR1C2, MFAP5, ACLY, ZCCHC24, GTSE1, LOC283683, GSDME, CPNE1, UGT2A3, AGRN, RNPS1, SEPTIN7, HYOU1, DGKD,
ACTG2, APOD, CADM1, NELFCD, PCDH9, LGALS1, CYTL1, EPHX1, NFASC, POLD2, FAM149A, SLC16A4, PTDSS1, PCCB, RBPMS, NLGN1, ADAMTS3, SMTN, LAMP5, ADIPOQ, PTN, PTOV1, ABCA8, SNX4, TAPBP,
IGF1, EIF5B, PLPPR4, EML3, CBX5, MPRIP, SUSD5, SH3BGRL3, MSANTD2, ERBB2, ACKR1, SHCBP1, DZIP1, ADGRL3, NRCAM, SLC39A8, SPRED2, UBR4, SLC2A4RG, GRINA, ACADVL, SCD, IMPDH2, OGN, TNK2,
HGSNAT, MFGE8, ITGA3, RFTN1, ABHD14A, NECTIN3, SCG5, TRPS1, PTPRE, SLC25A13, TMCC1, ZEB1, MAGEF1, PDE4A, RNF128, PTPRD, RERE, PRKCSH, CD93, PCNA, BOP1, SRGN, ABLIM1, PILRB, RBM34

Decreased expression (250):
ATF3, S100A9, CEACAM6, S100P, S100A8, IFI27, FXYD3, CSTA, MMP12, TSPAN8, CXCL8, LCN2, CXCL13, RAI14, CEACAM5, CSRP3, RAB11FIP1, SIK1, CCL20, KLF4, IVNS1ABP, TMC5, BLTP2, TUBB2A, CEACAM1,
MCL1, PPP1R15A, BCL2A1, EPCAM, GCNT3, BTG1, DDIT3, SLC6A14, BAMBI, BIK, JUNB, RGCC, EIF5, ROBO1, SERPINF1, PLBD1, CD55, FCN1, ACP5, TPST2, HSPA1A, CD52, SERPINB1, IL1RN, CITED2,
TCIM, LTF, EGR3, CGGBP1, IRS2, PIP5K1B, CASP10, MMP9, H1-2, EGR1, H1-0, NCK1, RAD23B, CEMIP, DAZAP2, DLK1, H2AC6, CXCL10, GLUL, TOX3, TBX2, NUPR1, MUC4, CLDN7, MME,
TSC22D1, TNFAIP2, HSD11B2, DDIT4, CXCL3, MMP7, ADAMDEC1, DKK1, CXCL1, ANGPT1, BIRC3, CD200, KLF6, USP18, STEAP1, SELL, SINHCAF, MAFF, CRELD2, CCDC59, CFAP20, NCF2, TFDP2, CD58, BEX4,
COG7, KYNU, NFIL3, ATF4, RAB25, ZNF586, CTSH, HCCS, ENPP2, H2AC14, SLC16A1, DUSP10, PDZK1IP1, LRRC15, S100A12, ATP6V1D, ELF3, IRF6, DNAJC7, RNF138, LY75, CDH1, AZIN1, MMP8, H2AC25,
ADAM10, COX7A2L, AVPI1, HPGD, MAPKAPK5, EHF, H2BC5, CKS2, DHRS9, BCL10, USP15, LGALS3, NEDD9, NLRP2, CCL14, PTP4A1, RHCG, ADPRM, GADD45G, ETHE1, MAGOH, ESRP1, RSL24D1, RRAGD, CCNB1IP1,
GPRC5A, RANBP9, GOLT1B, ATG3, RALA, MSMB, SERPINH1, KLK11, S100A14, FERMT1, IFI44, PTBP3, TSPAN13, ANXA3, GUCY2C, ATP6V1B2, PHLDA2, EGFL6, IFT20, IFI6, GCH1, ARL4A, GABRP, RGS2, GALNT3,
GABARAPL2, GOT1, HSPA6, POLR1D, C5AR1, ICA1, LGALS2, NR4A1, H2BC9, CHIT1, BCAS3, ATP6V1E1, VNN1, FAR2, PIP5K1A, CPD, TACSTD2, NREP, TNFSF10, GREM1, MYO1B, P4HA1, MRPL42, TSPAN31, CAPRIN1,
DNAJB9, ID3, MYB, RAB5C, PDP1, TXNIP, STAM, CTSS, MYBPC1, MGST3, CXCL2, YRDC, ASH2L, H2AC8, TRAF4, H2AC13, FOSB, TARP, WARS1, CLDN8, FEZ2, CD2AP, MYL12A, BPI, MRPS16,
PSAP, AQP9, PIN1, LTB, CD3D, RAP1B, CEBPG, PLAUR, CNIH4, IDO1, MUC5B, EIF2S3, RAB32, EGR2, CIAO3, CAMK2N1, MAX, HK3, CYB5R4, ARPC3, DNM1L, IL32, HSPB1, B3GNT2, MMP10

Gene set: FFAR3
free fatty acid receptor 3.  (NCBI Entrez Gene Database, 2865)
Link: https://ncbi.nlm.nih.gov/gene/2865
